Set: apratoxin A 6326668 human GSE2742 sample 3066
Species: Homo sapiens
Database: Enrichr library Drug Perturbations from GEO
Study: GSE2742
Set type: genes differentially expressed after treatment with a drug or compound
Resource: http://www.ncbi.nlm.nih.gov/geo/

Up-regulated or higher (397):
CRIP1, PRSS3, MRPL22, PPP1R14B, RPL24, TAF15, NGRN, DTYMK, PSMB3, ORC6, SRP14, TSEN34, MT1E, TMSB10, ATF4, UQCRH, TST, CDK4, RPLP0P6, RPS8, EIF3I, SUB1, HDAC2, CTCFL, MIR21,
PHB2, RPL26, MORF4L2, DYNLRB1, COXFA4, HSPA1A, NHERF1, RPL30, RTCB, NDUFC2, NAA50, S100A4, RPS7, ANP32A, NXF1, TXN, NPIPB5, LRRFIP1, AGPAT5, EDF1, S100A10, CNN2, RAB13, VBP1, TIMM8B,
UTP11, ARPC1B, PRMT1, DPP3, CHCHD2, CUTA, PSMB7, NDUFA1, RPL23, CD151, KARS1, UBB, TYMS, FBL, HMGN3, PLAAT3, TIMM13, LGALS4, NOP53, TIPARP, NOP10, MRPS33, CD81, RPL6, GIPC1,
UCHL3, MAEA, DYNLL1, CST3, RPL37A, EBNA1BP2, AURKAIP1, CCT7, PLOD3, UBC, PCBD1, RPL7A, SNRPG, DNMT1, ARPC3, TMEM258, PSMB4, TXNL1, CKS1B, TOMM7, RBX1, DENR, RNPS1, EEF1B2, UXT,
CAPN2, SF3B5, CASC3, HSPE1, NDUFB1, RHOC, PPA1, HLA-A, PPP2CA, DNAJA1, DLST, TALDO1, RPS27L, GSTP1, SELENOF, RPS24, RPL28, ELOVL1, RPL27A, TAF9, TSC22D1, AP1B1, MRPL17, TMEM14A, RWDD1,
NDUFS8, PSMC2, TOP2A, RPL32, ATP5F1E, EIF1B, PRPF19, CHMP2A, EEF1A2, EPS8, CD82, CARHSP1, ATP5MC1, GLO1, REXO2, ABCC4, EIF3H, SRSF3, SSBP1, DNAJB1, HAUS2, LGALS3, MT1H, MT1HL1, COPZ1,
ANP32B, ECHS1, RBBP7, ARL5A, GHITM, COX17, ELOC, COX6B1, RPL36A, RPL15, WDR45B, MZT2A, SLC25A6, CCT6A, ODC1, SNRPB, POLR1D, RPL19, PSMG2, RPS27, CCNB2, EIF6, ISG15, PRR13, RPS15A,
RPL37, RPL5, TRMT112, STK39, KPNA2, VPS26A, ZNF146, PFDN2, EIF4A3, COX8A, PSMC5, HMGB2, MRPS35, S100A11, XPO1, PSMB6, BOLA2, KRT19, NSA2, NHP2, PPP4C, CIB1, TMSB4X, GSTO1, PTPRK,
PSMB1, RACK1, PPIB, UQCRQ, RPL36, SSR2, EIF3F, ANXA1, COTL1, GPX1, RPL36AL, ETFA, UTP14A, ATP5PB, STRAP, FAT1, TK1, DPM1, MYL6, MFSD11, RPS16, ATP5PO, RPL18AP3, LTBR, TIMM10,
TMEM14B, LMNA, ANXA10, ATP5IF1, POLR2L, MT2A, EIF3K, ZNF706, ETFB, CSNK2B, DYNLT1, ZNHIT3, MRPL3, RPS14P3, CLIC1, HNRNPA2B1, MTCH2, GGCT, TM4SF4, RPS5, RPIA, SRM, TMEM97, PTS, SKP1,
TSPAN8, CRABP2, SH3D19, HSP90AB1, IMPDH2, POLR2H, COX6C, DSTN, SLBP, TMEM147, S100A6, APOBEC3C, STOML2, NDUFB2, MRPS7, MRPL13, MCTS1, CDC123, AKR7A2, HINT1, ACTN4, RPL10A, RPS11, S100P, RTRAF,
SNRPE, NQO1, TMEM70, MYL12B, RPS13, AKR1C3, RAD51AP1, MRPL16, PUF60, MMP7, PFKP, POMP, RPS27A, COX7A2, COASY, RPL14, PSMA4, ZDHHC6, ADRM1, IFNA17, CAPZA2, GOLPH3, PDHX, MTCH1, OAZ1,
H4C3, MEST, RPS3, EMC7, SNHG32, BCAP31, CSTPP1, CTSA, TUBB4B, DNAJC2, SOD1, BAG3, GPX2, SSR4, HSP90AA1, CALB2, ATP5F1B, CD63, RPL18, NDUFB4, TENT4A, RPL35, SLIRP, PSMD7, GDE1,
SNRPF, TUBB3, SLC3A2, EIF2S2, LMNB1, SSB, NELFE, SNRPD2, MGLL, YWHAB, TMA7, TRAP1, FBP1, EIF3L, CDIPT, USP3, EMC6, ATP5MF, SEC13, FIS1, TMEM134, PEF1, ALG5, RPS9, SNRPC,
VDAC2, RAN, ATP6V1G1, BRMS1, COX5B, H2AZ1, POLR2G, RPS21, SULT2B1, SH3BGRL3, GARS1, SUCLA2, CYB5R3, ATP6V1H, TMEM106C, SELENOW, TOMM6, MRTO4, FAU, NUCKS1, PRDX1, RPL11, RPS6KA4, RPS25, LILRA3,
SEC61A1, NACA4P, FABP5, UQCR10, RPS19, ATP5ME, PRDX4, DAZAP2, MIF, NDUFS3, CHORDC1, RPLP2, SET, RPL21P28, TIMP1, NDUFB3, HSPA1B, OLA1, ENY2, SELENOT, HMGN1, GIT1

Down-regulated or lower (203):
DAP3 POU2F2 KRT20 NDUFA3 ALDH1A1 LDHB UBE2V2 PFN1 ATP2A2 G6PD MOB3B HHLA1 PDIA6 PSMB5 SDHAP1 DKK1 RPS23 TKT RPS15 FSD1 LAMP1 CCT5 NME1 UGT1A10 ID1
TPX2 EEF1G GAPDH SLC25A5 RAD23A AP3S1 RPL13 RPS3A PCNA CCT4 PPIA CSDE1 MYC YRDC HSPD1 SUMO2 RPL3 BZW2 KLK10 MAP2K1 RPL22 LDHA WBP11 RAB5IF HDGF
SFN RBMX RPL10 YWHAZ PABPC3 ATP6V1A PPA2 ZNF207 SSRP1 CAPRIN1 H3C8 EEF1A1 IFNA10 STARD7 HMGN2 CYCS SUZ12 MYH9 CFL1 DDX3X VAPA SLC25A22 PRELID3B CANX SLC16A8
RPL7 MAP3K10 RPS17 DDAH1 FTL ANXA2 PSMA6 TFDP1 RPL23A GNAS PKM PSMA1 SAE1 RPL13A CDK2AP1 ACTB SERINC5 RLIM HNRNPA1P10 SUPT16H IMP3 CD24 CAB39 CERS2 ZMPSTE24
SMS RPS2 COX7A2L SHC1 PABPC1 RPS29 ALDOA PDIA3 ACTG1 ANXA2P2 KDELR2 HNRNPAB FTH1 EPCAM RPL4 HMGB1 RPLP0 TUBB AHCY PTBP1 RPL27 SLC2A4RG LY6E SRSF2 TRABD
TNIP2 EIF4A1 UBE2E1 ARPC5 TP53I3 KLF5 MSN VPS4A RBM39 TNFRSF21 STK24 GCNT3 YBX1 HNRNPA1L2 LRRC59 AKR1C2 TUBA1B NTSR1 UGT1A4 PCNP GDI2 CYFIP1 DKC1 RPS20 SPINT2
HUWE1 SFTPD FTH1P5 RPLP1 SMPD2 SERF2 COX7B ABCE1 MATR3 P4HTM RPS4X RPL8 TFRC FOXA1 RPL41 CYBA UCP2 TGIF1 MISP AKR1B10 PSME3 HNRNPU TMED9 PHLDA2 MANF
SLC25A24 BZW1 RPN2 KRT8 RAD21 TRAF2 ZWINT TUBA1C CALU EEF1A1P9 NCS1 BIN1 IER3 RHOD FAF1 UBE2S UTP3 TPT1 EIF3E YWHAE CD2AP YWHAH SRSF1 SF3B2 AKR1C1
RPL21 PSMC3 PTGES3
